# BEND3

Organism: Homo sapiens
Source: Harmonizome dataset LINCS L1000 CMAP CRISPR Knockout Consensus Signatures
Set type: gene perturbation
Association: gene-gene associations by differential expression of gene A following perturbation of gene B
Measurement: gene expression by L1000 assay

BEN domain containing 3.  (NCBI Entrez Gene Database, 57673)

Increased expression (250):
SPRED2, CXCL14, MAP7, GAS1, KRT8, SPRY4, LAMP5, PXDN, TNFRSF10B, BGN, CDH11, TNS3, SPRY2, AEBP1, DNAJC12, SLC39A8, ECM1, THBS4, FBP1, PCDH9, IRS1, SCUBE2, SLC20A1, TSPAN3, MLPH,
RUNX1, DNAJA3, LGALS3BP, TFF1, CXADR, SLC75A1, ENPP1, KRT7, ETV5, PLAAT3, DHRS2, SLC38A1, RET, SKIC2, LIMCH1, NVL, TENT5A, COL10A1, SPINK2, SFRP4, HS2ST1, NR2F1, CNPY3, TSPAN8, DHCR24,
IRAK1, ADGRG6, SLC1A1, SCAND1, MAPT, SRPX, ZNF160, BAX, BHLHE41, LOXL1, ATP1A1, CPNE1, IPO13, TIMM17B, CD320, GPX2, PIP, U2AF1, INSR, NOTCH1, HSD17B2, SPATA20, FASN, SMC1A, SDC1,
TXLNA, LRP4, TWIST1, ERBB3, GLA, AQP3, THBS2, PDGFRA, WWC1, KAZN, LRRC15, ETFB, ERBB2, CTSD, CLEC11A, SCGB2A2, EPHA2, NID2, KCNE4, SRM, HNRNPD, MGLL, ETS2, LARP1, ABHD2,
AREG, PIEZO2, FBXW12, SCD, PLPP2, APOD, HNRNPA2B1, MBL2, NOTCH2NLA, SCG5, EMP2, NOP56, IRX5, MGAT4B, HNRNPAB, PABPC4, ATP2A3, AGAP1, MSLN, CGA, NUDC, OAS3, MMP1, ARHGEF10, CYBA,
RGS16, SCRIB, RRBP1, NR2F6, NOLC1, PSMD2, XPO7, COL9A2, ELAC2, HAUS2, PLCB3, CEACAM5, ADCY9, YTHDF1, ACAT2, TFF3, ALDOA, UBA1, SEC61A1, LRP8, HMOX1, MAST4, PBX3, TGFB3, RAP1GAP,
CAD, COL6A3, CTSA, NEBL, EIF2B5, FBLN2, LY6E, TRPM4, STUB1, CPT1A, ATP13A1, LGALS4, RAB25, AMDHD2, STS, TSLIG3A, ATP8B1, CEACAM6, IVD, BCAT2, NCOR2, PLLP, TTC39A, GSS, INAVA,
HNRNPM, VPS37B, ZMAT3, SEMA5A, ARHGAP4, HTRA1, NSMF, CDK9, NPAS2, MMP3, PSMA7, SORBS3, TNK2, LDOC1, PTBP1, DDX21, TACC2, PTPRD, STXBP2, CLN8, LMNB2, CALCA, CDH17, SLC67A1, SLC2A6,
CCNL2, ZNF91, FN1, EIF2S3, LIPG, ATP5F1D, SPINK1, GLDC, CDKN1A, SATB2, MMP15, TECR, CXCL12, SLC12A2, RAB8A, PWWP3A, PPP1R14B, CTPS1, FCN3, PLEKHM1, NNMT, BAHCC1, RIPK4, SLITRK5, COL11A1,
ABCA2, PLXND1, KIF13B, RGS4, PCOLCE, USP22, EEIG1, SLC52A2, MX2, PLXNB2, REEP4, ZNF721, EHD3, EEF1A2, VIPR1, CTNND2, VPS28, PSMD11, NDUFAF3, SLIT2, TMEM160, MTA1, SPINT1, RPS27L, CCND3

Decreased expression (250):
HERPUD1, PTK2, ALDH1A1, RGCC, LPAR6, DNAJB9, FIS1, TNFSF10, RASGRP1, ANXA1, LTF, TUBB2A, SLC16A1, GABRP, CETN2, CSTA, NDP, EIF1AY, PRAME, GIMAP4, PCP4, ZNF277, CYP1B1, GIMAP6, NIBAN1,
ARG2, NMT2, TGM2, XCL1, ECI2, P2RY14, EFEMP1, ACP3, CD59, KLRB1, PLCB1, MAPK1, GCLC, CD48, GRIA2, HLA-DQA1, FAM171A1, JCHAIN, PENK, FKBP1B, DCK, MAL, DAZAP2, PFDN5, NIPSNAP2,
ENTPD1, CNN3, EMX2, ALDH1A2, FGL2, CD2, CLEC4A, RAB38, CPA3, GRB7, PEA15, ATG5, KRCC1, ADPRM, SERPINB9, MAD2L1, ANG, SCGB1A1, FCER1A, COG5, TMEM14B, RNASE6, HMGN4, CAPZA2, ITK,
KDM5D, PDCD10, TAL1, GPR65, NMU, PRKACB, UGP2, SLC4A1, TMEM158, CAV2, APOBEC3G, COMMD10, TFB2M, ABI1, PPP2R3C, EFHC2, RNF167, GSTA1, DRC9, COPS4, ZNF226, IL10RA, SFRP1, CSRP3, NME5,
ARHGEF3, ORC4, ATP10D, DHX40, PAGE4, PLAGL1, TGFBI, SMARCA1, GPRC5B, STK38L, SRPK2, SLC25A46, IFNG, IFI16, TACSTD2, COBLL1, TMEM35A, NEDD9, GPR88, CDC42EP3, STOM, MDFIC, SGMS1, CLDND1, ANKRD49,
NPR3, ANO3, GLIPR1, NUSAP1, GZMA, CAV1, ATP6V1D, PTPN4, BDH2, KRT15, IL2RB, RAD51AP1, ITGAE, OLFM4, TXNDC9, ETNK1, UBE2J1, MGST3, RBKS, SORBS2, POLB, ADH1B, GABARAPL1, CCNA2, ARFGAP3,
ISCA1, CRYL1, TAC1, MXI1, MAT2B, COMMD8, CHN1, RCBTB2, ADAMDEC1, TPD52L1, IRF6, STAM, RGS10, BPGM, LCK, COL4A5, ARMCX2, DDIT3, SUMO1, RBM7, TM6SF1, TMED7, TCEAL1, GMNN, FKBP11,
MAP3K7CL, SPA17, CALB1, GOLT1B, NCOA4, CKS1B, ALDH9A1, FBXL5, CEACAM1, EIF2AK3, TNFAIP8, CCR2, FOSL2, IGSF6, ERGIC2, ZNF184, FRG1, EAPP, H2AC8, COX7A2L, CHI3L2, FGF13, CAMK2N1, ASF1A, GPR183,
BACH1, CD86, LY96, HMGB2, DHRS9, PKIG, RBM3, SMCHD1, VAMP5, PEX2, SOSTDC1, RACGAP1, TRAM1, ATXN1, TSPAN7, ARL4A, CHKB, CCDC91, PRF1, HNMT, MARCHF8, CD8A, H1-2, CD40, TRAT1,
RPS5, UBE2D1, WFDC2, TTC33, SOAT1, SNRPD2, KRT6A, WDR47, TSPAN6, PCLO, BET1, TMEM106B, FBXL2, CPQ, H2AC6, RLN1, STMN2, H2AC25, GMPR, LYRM4, PLPPR1, GZMH, EMCN, CCDC59, GZMB

Link: https://ncbi.nlm.nih.gov/gene/57673
